Organism: Mus musculus
Source: Enrichr library RNAseq Automatic GEO Signatures Mouse
Set type: genes differentially expressed between conditions of a GEO RNA-seq study

Up-regulated or higher (250):
Akr1b8, Acot2, Mmp7, Etfbkmt, Bin1, Lap3, P2ry1, Hadha, Cdc25a, Dgkd, Dpagt1, Gp1bb, Guk1, Coq5, Ang, Ssr1, Pir, Serpina9, Pdk4, Hsd17b11, Fyb2, Moxd1, Acot12, Clptm1, Syk,
Sumf1, Phospho1, Slc10a3, Cyp26b1, Tmem147, Me1, Nmb, Prmt2ip, STRA13, Crym, Sco1, Dolk, Gstt2, M6pr, Fkbp11, B4galt4, Mast2, Hcn1, Scamp5, Fgf15, Bdh1, Slc22a3, Agpat1, Chd1l, Timcc,
Gfod2, Slc25a20, Lpcat3, Saa3, Tsku, Ppcs, Rnase4, Psmb10, Ppib, Eci2, Acaa1b, Mnx1, Mycbp, Pnpo, Rhoq, Lrrc8d, Ugt1a8, Cbr3, Uqcc6, Ncf2, Lgals9, Cr1l, Irf1, Abhd6, 6430548M08Rik,
Aup1, Slc52a2, Acadvl, Cops9, H13, Zdhhc2, Slfn2, Htr4, Ubxn8, Vnn1, Cpt2, 2310061I04Rik, Npepl1, Tnfrsf11a, Nsmf, GM20388, BC004004, B3gnt7, Vkorc1l1, Pdia5, Ca8, Entpd8, Pknox1, Tbc1d31, Tm4sf4,
Tmem171, Uck1, Trim40, Nmnat1, Dgkh, Pex14, Sting1, Rpia, Pex11a, Ceacam1, Tgm2, Tlr3, Acacb, Cmtm8, Isx, Sec11c, Ca12, 1810065E05Rik, Ggct, Gpr17, Trpm6, Pmm2, Ermp1, D630023F18Rik, Hsdl2,
Bola3, Iscu, Creb3l1, Slc51b, Elf3, Ssr2, Gkn3, Khdc1a, Slc43a1, Spdef, Mindy1, Emc7, H2-D1, Timm8b, Hmgcs2, Chd3, Septin5, Nipal2, Uqcr10, Psme2, Pigk, Calcb, Reep3, Gda, Ndufa12,
Acot3, Ppef1, Acot1, Acadl, Elmo2, Ivl, Pex11b, Defb37, Shroom1, Ext1, Parp8, Atoh1, Nudt9, Acot4, Pcbd2, Calcrl, Ptger4, Galnt12, Apoa2, Gsta3, Plat, Tnfsf13b, Tlr1, Mmp15, Scarb2,
Dmd, Gclm, Slc35g1, Or4c10b, Mmp20, Angptl4, Exoc6b, Hadhb, Mims1, Upk1b, Alg9, Ms4a8a, Acsl3, Coxfa4, Lrp12, Gm12251, Gm11735, Sypl1, Cers2, Sptlc1, Abca1, Dhrs3, Ramp1, Txndc5, Bpgm,
Tdrp, Ppp2r2d, Tysnd1, Ssr4, Abhd3, Acot6, Utp14b, Ndufb6, Ly6g, Plin2, Clint1, Nfe2l2, Rpn1, G6pc3, Tlr2, Tbl1xr1, Acaca, Sgk2, Etfb, Ppara, C1galt1c1, Acsf3, Erap1, Slc22a5, Nmi,
Mrpl55, Adprhl1, Tyw1, Clca1, Aifm2, Snx1, Nkain1, Tyro3, Tff3, Noxa1, Ndufa5, Fam117b, Tcf23, Eeig1, Tnnt1, Iba57, Cst6, Cpt1a, Chchd2, Fabp1, Ate1, Mid1ip1, Arid3a, Ifit1bl2, Cyp4a10

Down-regulated or lower (250):
Tmem72, Lzts2, Gpc1, Celf2, Sox21, Gm4631, Tshz1, Lypd6b, Lrrc8e, Eif4e3, Naip6, Sash1, Kcnq4, Klf13, Stx17, Evi5l, Sfta2, Pmaip1, Fbxo28, Tspan6, Dennd6a, Arhgap23, Jph1, Sik1, Epn3,
Cd99l2, Cryz, Jag2, Sgcb, Dock11, Sema3c, Runx1, Susd1, Ankrd50, Kcnf1, Sytl5, Nebl, Fgd4, Vill, Mras, Eef2k, Snx33, Emp3, Osbpl5, Osbpl9, Zc3h12c, Palld, Tmem237, Lurap1l, Sh3tc2,
Ccl28, Paqr5, Pacsin3, Id1, Bcam, Cobll1, Avil, Timp2, Casp4, Pofut4, Rgs12, Srd5a1, Lamb3, Igsf9, Golim4, Slc23a3, Krabd3, Spata6, Slc34a2, Ccl20, Rgs5, Fut1, Csrnp1, Nfkbiz, Tnrc18,
Eva1c, Camk1d, Sh3pxd2a, Junb, Tent5b, Ier3, Gem, Mycbpap, Slc38a2, Mab21l3, Tst, Greb1l, Pou2f3, BC017643, Ccdc181, Arl4c, Pou2af3, Actn1, Arhgap10, Fkbp9, Rab11fip4, Plscr3, Sertad1, Ptms, Podxl,
Tmem158, Isg20, Ccdc50, Bcorl1, Arhgap8, Rem2, Crim1, Clcn5, Ptprd, Dbt, Trp53bp2, Grhl3, Tincr, Scel, Ap3m2, Glis3, Myo10, C4bp, Arhgef4, Fmnl2, Elf4, Cdh13, Nupr1, Ctnnal1, Pdgfc,
Pak6, Glis2, Stk38l, Reep5, Tuft1, Atp6v1b2, Rbms2, Spaca6, Pimreg, Id2, Csrp2, Far1, Nod2, Tram2, Specc1, Homer2, Arhgap44, Smpd5, Vangl1, Tubb2b, Pkdcc, Arhgef37, Pias3, Aldh4a1, Slc44a2,
Cdk19, Smad3, Pbx1, Auts2, H2bc21, Cgnl1, Cers4, Fabp5, Ikbip, Cwh43, Lgr4, Myo9a, Tle1, Oaf, Marcks, Lrch1, Aspg, Adgrl2, Cdkl2, Plagl2, Map6, Camsap2, Arhgef10l, Rprd1a, Zfp608,
Kyat3, Entrep3, Pdgfb, Per1, Emp2, Mtmr10, Zranb1, Ppm1k, Akap5, Samtor, Pkp1, Inpp4b, Ptpn14, Entpd3, P2ry6, Lrrc42, Hykk, Ppic, Flot2, Nectin4, Il17re, Adora1, Smpd1, Nek6, Ppp1r21,
Lmo4, Clic3, Scarb1, Hspa2, Osbpl3, Zmym2, Myrf, Gm14403, Hydin, Fcho1, Barx2, Pcbp4, Dsp, Fhl2, Dock9, Plp2, Pld2, Prkcg, Ssh2, Ralgps2, Acadsb, Sfxn3, Epha4, Lcp1, Fbxo11,
Fah, Rusc2, Dcbld2, Myh9, Irag2, Rnd3, Nek7, Sptbn2, Arhgef40, Arhgef17, Ifi27l2b, Ttll7, Zfhx3, Syngr1, Wdr19, Sun1, Hdac7, Kif13a, Uaca, Ttl, Slc25a17, Mab21l4, Pdlim5, Parva, Ptp4a1

Gene set: Regenerative Landscape Organoids Bulk GSE147134 1
Study: GSE147134
